Gene set: MGS955 Murine age8wk heart female CaAkt overexpression v WT GSE63848
Species: Mus musculus
Database: Enrichr library SysMyo Muscle Gene Sets
Study: GSE63848
Set type: genes differentially expressed in disease samples or models against controls
Resource: http://sys-myo.rhcloud.com/

Up-regulated or higher (209):
1110002E22Rik, 1500009L16Rik, 5730409E04Rik, Acp5, Adam8, Adamts2, Adcy7, Aebp1, Ahnak2, AI413582, Akip1, Aldh18a1, Anapc15-ps, Anxa4, B4galnt1, Basp1, Bgn, Bok, C1qa, C1qc, C1ra, C1s1, C3ar1, Capg, Ccl8,
Ccl9, Cd302, Cd44, Cd68, Cd9, Cilp, Ckap4, Clec11a, Clec4d, Clec4n, Col14a1, Col1a1, Col1a2, Col3a1, Col5a1, Col5a2, Col6a1, Col6a2, Col6a3, Col8a1, Col8a2, Comtd1, Cpxm1, Crispld1, Crlf1,
Csf2rb2, Ctsk, Ctss, Ctsz, Cxcl14, Cxcl16, Cxcr6, Cyb5r3, Dpysl3, Dzip3, Efemp2, Efhd2, Egr2, Enpp1, Epb41l1, Fbln2, Fbln7, Fbn1, Fbn2, Fcgr2b, Fcgr3, Fez2, Fhl1, Fmod, Frzb,
Fstl1, Fstl3, Fzd2, Gadd45g, Gatm, Gdf15, Gpc4, Gpr35, Gpx3, Gusb, Hbegf, Hspa1l, Hsph1, Htatip2, Id4, Ifi202b, Igfbp5, Igfbp6, Igfbp7, Il33, Itgax, Itgb5, Itgbl1, Krt18, Lgals1,
Lgals3, Litaf, Lman1l, Loxl1, Ltbp2, Ltbp3, Lyz2, Map1a, Map1b, Meox1, Mfap4, Mfap5, Mlana, Mllt11, Mmp12, Mmp14, Mmp2, Mmp23, Mpeg1, Ms4a6d, Mt2, Myl9, Myo5a, Napepld, Ncf4,
Ndrg4, Nkd2, Nmrk2, Nppa, Nt5c, Nupr1, Olfm1, Otub2, P3h2, Pamr1, Pcbd1, Pcgf5, Pcolce, Pdgfrl, Pdlim7, Pea15a, Pfkp, Pla1a, Plcg2, Plcxd2, Plekho1, Plod2, Plvap, Pmepa1, Postn,
Ppm1e, Ppp1r3c, Prkab2, Prkag2, Prmt2, Prr13, Prrx2, Ptgfrn, Ptn, Ptprf, Pycr1, Rbp1, Rcan1, Rcn3, Rrp12, Rtn4, S100a4, S100a6, Sardh, Sec16b, Serpina3n, Serpinb6a, Serpine1, Serpine2, Serpinf1,
Sfrp1, Spp1, Sh3bgrl3, Slc2a1, Slc41a2, Slc7a5, Sod3, Sprr1a, Srpx, Srpx2, Srxn1, St14, Stbd1, Stx11, Svep1, Tgfb2, Tgfb3, Thbs1, Thbs4, Thsd7a, Timp1, Tmem176a, Tnc, Lcp1, Traf3,
Trem2, Trim47, Tspan17, Tspo, Tyrobp, Ube2ql1, Uchl1, Ucp2, Zdhhc2
